EFNA1
Homo sapiens, Harmonizome dataset LINCS L1000 CMAP CRISPR Knockout Consensus Signatures

ephrin-A1. This gene encodes a member of the ephrin (EPH) family. The ephrins and EPH-related receptors comprise the largest subfamily of receptor protein-tyrosine kinases and have been implicated in mediating developmental events, especially in the nervous system and in erythropoiesis. Based on their structures and sequence relationships, ephrins are divided into the ephrin-A (EFNA) class, which are anchored to the membrane by a glycosylphosphatidylinositol linkage, and the ephrin-B (EFNB) class, which are transmembrane proteins. This gene encodes an EFNA class ephrin which binds to the EPHA2, EPHA4, EPHA5, EPHA6, and EPHA7 receptors. Two transcript variants that encode different isoforms were identified through sequence analysis. [provided by RefSeq, Jul 2008] (NCBI Entrez Gene Database, 1942)

Link: https://ncbi.nlm.nih.gov/gene/1942
Set type: gene perturbation
Association: gene-gene associations by differential expression of gene A following perturbation of gene B
Measurement: gene expression by L1000 assay

Increased expression (242):
MEF2C, MYBPC1, RPS4Y1, CXCL8, CNPY3, SLC1A1, SRPX, SLC5A6, BCHE, CHP1, BST2, LSM5, IFIT1, STAP2, PTGER3, KRT23, RAMP1, MT1M, NUPR1, DEGS1, TCL1A, NPY, IFI44L, CD320, HPGD,
SELENOP, HERC6, KRT2, NAV3, HAL, TXNDC9, ISG15, CRABP1, DLK1, ACSL5, DNAJA3, EIF5A, CX3CR1, TNNC1, SH3BGRL, SFRP1, MYL12A, GOLGA8A, CCL20, MGP, DSG1, LAT2, RNPS1, LORICRIN, ATP6V1D,
LRIG1, IFI6, KLHL41, MYL1, HOPX, MX1, BAG2, POLR2L, IFI44, MLPH, CCNA2, MAOA, DEFB1, MRPS16, NCAM1, OAS1, IKZF1, MICU2, HMGCS1, TMEM45A, CALML5, F2RL1, RNF167, DCK, DIRAS3,
TFPI, HSPB8, AKAP8, FAM107A, ABCC4, ARL5A, LY86, TMSB15A, ALOX15B, AZGP1, COMT, HERC5, ZNF91, APOB, SYBU, IGFBP1, TDO2, MYL11, HS2ST1, TNNI2, RNASE1, CARHSP1, TNNC2, TBC1D4, NT5E,
RPL36, NHS, HHEX, FRS2, MYOZ2, P4HA1, AK1, NKX2-1, MLF1, CD52, MAPKAPK5, SLN, PPP1R14B, OSBPL8, SLC24A3, DSC1, KRT1, ERP29, MYH3, MBL2, PPIE, NPM3, ARHGAP29, YEATS4, NRN1,
TSPAN8, NECTIN3, CGRRF1, RUBCNL, POLR2D, MT3, FBXO21, PRUNE2, FGFR1, IL13RA2, IGF1, TSPAN4, TTN, CANT1, LGALS4, WASHC4, MYH8, RAG1, MDK, HELLS, CTSH, PFKM, TMOD1, PTN, RLIG1,
AGR2, DDX60, IRX5, HOMER2, MT1E, CLIC1, CD36, SYT17, BCL7B, ADGRG2, CTSC, HAS2, HLA-DPA1, DOK5, H2AX, ENPP1, PHF20, DTYMK, TMEM87A, ZFP36L1, SPAG16, RRAS2, TSPO, TPM3, PEG10,
IFI27, KCNN2, SLITRK3, SUV39H1, SC5D, PROM1, PIPOX, XAF1, KIF1A, SAC3D1, CXCL14, HDAC9, NID1, ARID4A, NR1D2, ITIH5, DES, EIF1AY, CHRDL1, SMARCA1, FAM111A, TMED5, TYRP1, CLGN, DPM3,
SELENOW, CKM, TNNI1, MRPL23, C7, ABCC3, RRM2, H2BC12, NUDT9, ATP5ME, WT1, SASH1, FGF13, GPR88, MARCKSL1, AKR1B10, SGCE, CKAP2, CRCP, ZNF593, ECM1, TGFBR3, F2R, PDE2A, POLR3K,
RGS13, BAD, APOC1, MOXD1, CD81, PADI2, CCL21, PBX3, RPL23AP7, PIBF1, PRKD3, SSNA1, APOD, ZBTB18, SMPX, MYL5, MICB

Decreased expression (230):
CA2, AKR1C3, MAP7, S100A8, SERPINA1, ABHD4, LITAF, FLNA, LTF, JCHAIN, TCN1, ACKR3, SLC6A8, CREB3L2, STK10, MPO, TLE4, CD9, HBD, HK2, TADA2A, CPE, DNAJC12, PCNA, KRT17,
GRIA2, AOC1, AHSP, S100A9, CUX1, AQP3, CHST15, GPI, WFDC1, KRT13, SLC4A1, EIF2S3, CARMIL1, AKR1C2, PGD, HBB, ACTN1, CSTA, LXN, SEL1L, KRT18, CDA, ALOX5AP, IARS2, FCN1,
EIF5, CANX, ARFGEF1, SNCA, ADM, SLC31A2, NR2F2, ARMCX3, JARID2, IGFBP6, COG7, FIS1, SLC22A4, CHGB, AEBP1, SLC39A6, ITGA6, EMX2, MCOLN1, KRT6A, CHD9, S100P, DMXL2, GNAS, UCHL1,
ESRP1, FAIM, AKR1C1, TBX2, NEBL, ITPRID2, PIP4K2C, CLMN, SKIC8, INSR, IVNS1ABP, TLR4, DKK1, ALDH18A1, TRAM1, MAT2A, GPER1, HSD11B2, PLCB1, FABP4, KYNU, PDE8A, SPRED2, SLC1A4, PHLDA1,
CD40, RRAGA, SLC25A46, CEMIP, SERPINB5, CPD, CEACAM5, PRKACB, ITGB4, RARRES1, GPRC5A, ELANE, TFF1, MMP12, SLC2A5, CASP10, SERINC5, ZDHHC11, HSPB1, SPR, COBLL1, CPA3, PHACTR2, AUTS2, PDZK1IP1,
TIMM22, GABRE, BPTF, ARNT2, FXYD3, KRT5, DEFA4, NDRG1, HMGCS2, MICAL2, ALDH1A1, TRIM29, JAG1, DEPTOR, FGFR3, EPB41L1, GATM, DACT1, BAMBI, TPSAB1, HTRA1, RGCC, BASP1, XIC, RAB4A,
KRT19, EHF, DEPP1, SLC33A1, ECPAS, CXCL12, RCAN1, HYOU1, NCOA2, SOWAHC, SIRPA, PCSK6, PGAM1, COLEC12, ATP10D, DPP8, KLF9, JPT2, TPBG, TMEM176B, SORBS1, RELB, SYT1, BEX3, COL4A2,
BICC1, SRC, ADARB1, ABCC1, DIAPH1, TACSTD2, TACC1, FRY, MPHOSPH8, AGTR1, CEACAM6, EEF1A2, BMP7, OAT, COXFA4L2, CTSZ, CORO1C, A2M, JCAD, CXCL9, WIPI1, CRISP3, TRH, ANXA1, FRZB,
ALAD, FNDC3B, PERP, H1-10, LTBP1, L1CAM, SLC14A1, GPATCH8, DST, CRYBG1, DNAJB9, DIPK1A, CA4, UBR5, UBXN7, FNBP1, ADIRF, SYNPO, HPGDS, TMEM176A, NTS, FPR1, BHLHE41, ENPP4, DACH1,
BHMT2, OSBPL10, LGR5, MUC5B, SLC7A6
